nemaline myopathy DOID-3191 mouse GSE3384 sample 975
Mus musculus, Enrichr library Disease Perturbations from GEO

Study: GSE3384
Set type: genes differentially expressed in disease samples or models against controls
Resource: http://www.ncbi.nlm.nih.gov/geo/

Up-regulated or higher (361):
2310061I04Rik, Abcf1, Acadl, Acadm, Aco2, Acta1, Actb, Actg1, Acyp2, Adss1, Aifm1, Aimp1, Aimp2, Ak1, Amot, Ank, Ankrd2, Anxa11, Ap4s1, App, Arf1, Arfgap2, Arih1, Arl2bp, Arl6ip5,
Art1, Atf4, Atl2, Atp1a2, Atp2a2, Atp5f1a, Atp5pf, Atp6v0c, Atp6v1g1, Bag3, Banf1, Bcl2l13, Bin1, Bmi1, Bzw2, Ca3, Camk2b, Capns1, Casq1, Cav3, Ccng1, Cd63, Cd74, Cdk2ap1, Cebpb,
Cfl2, Chchd10, Cisd1, Ckm, Ckmt2, Clic4, Clip1, Cnbp, Cog6, Cops8, Coq10a, Coq9, Cox17, Cox7a1, Cpe, Cryab, Cs, Csde1, Csrp3, Ctsd, Cyc1, Cystm1, Dcn, Dctn1, Ddit4,
Dmpk, Dnaaf10, Dnaja3, Dscaml1, Dusp1, Dynll1, Dynll2, Eef1a2, Egln1, Egln2, Eid1, Eif1, Eif1b, Eif3c, Eif4ebp1, Eif4ebp2, Eno3, Etfa, Ethe1, Fabp3, Fem1a, Fh1, Fhl1, Fkbp1a, Flii,
Fth1, Fxyd1, Gabarap, Glrx3, GM19558, Gnas, Gng5, Golga4, Gorasp2, Gpam, Gpc1, Grina, Gsk3a, Gsn, Gstp1, Gys1, H19, H2-Q7, H3c14, Hadh, Hadhb, Hcfc1r1, Hdgf, Hdlbp, Higd2a,
Hint1, Hk2, Hrc, Hsp90ab1, Hspa1a, Hspa8, Hspa9, Hspb2, Hspb8, Hspd1, Hsph1, Idh2, Igf1r, Ilrun, Isca1, Itgb1, Itsn1, Jtb, Jund, Kdg4, Kif1c, Kif5b, Lamp1, Laptm4a, Lats2,
Ldb3, Ldha, Dld, Lmna, Lmo7, LOC674800, Lpl, Lsm14b, Lum, Ly6a, Map2k3, Mapk12, Mapkapk2, Mapt, Marchf6, Mast2, Mdh2, Mef2c, Mef2d, Mknk2, Mllt3, Mpc2, Pfn2, Mrfap1, Mrpl18,
Mrpl51, Mrps14, Myf6, Myh7, Myl1, Myl12b, Myl2, Myom1, Myoz1, Ncbp2as2, Ncor2, Ndufa2, Ndufa5, Ndufa7, Ndufab1, Ndufb3, Ndufb5, Ndufb8, Ndufb9, Ndufs1, Ndufs2, Ndufs3, Ndufs5, Ndufs6, Ndufv2,
Nfe2l1, Nfic, Nfix, Nfkb1, Nisch, Nnt, Nr4a1, Nrap, Nucleolin, Nutf2, Oaz1-ps, Oaz2, Ogdh, Oxct1, Paip2b, Park7, Pcbp1, Pde4dip, Pdha1, Pdhb, Pdlim1, Pdlim3, Pea15a, Pgam2, Pgk1,
Pgm2, Phtf2, Phyh, Pkia, Pkm, Pla2g12a, Plec, Plekhb2, Pnpla2, Polr2m, Pomp, Ppara, Ppp3ca, Pptc7, Prdx6, Prkar1a, Prnp, Prpf19, Psma2, Psma3, Psma6, Psma7, Psmb1, Psmb7, Psmc2,
Psmc6, Psmd1, Psmd12, Psmd4, Psmd6, Psmd7, Ptov1, Ptp4a1, Ptp4a2, Ptp4a3, Pvalb, Pygm, Rab11b, Rab12, Rab18, Rab5if, Rac1, Rbbp7, Rbm38, Rcan1, Retreg1, Rhob, Rhoq, Rmnd5a, Rnasek,
Rnaset2a, Rnf10, Rnf11, Rpl18, Rpl21, Rpl23a, Rpl5, Rplp0, Rps18-ps6, Rps23, Rps6ka2, Rtn2, Rtn4, Ryr1, Samm50, Scn1b, Sdhb, Sdhc, Sdhd, Sf3a2, Sgcg, Sgk1, Sh3bgr, Slc12a2, Slc25a11,
Slc25a4, Slc41a1, Slc66a2, Slmap, Smad4, Smdt1, Smyd1, Snapin, Snx3, Sparcl1, Sptbn1, Sqstm1, Add1, Sspn, Stmp1, Strn3, Sucla2, Suclg1, Sumo3, Sun2, Svil, Sypl1, Sypl2, Tcea3, Tcn2,
Timm17a, Timm23, Tmod3, Tnni1, Tnnt1, Tnnt3, Tom1, Tpi1, Tpm2, Trp53inp2, Tuba1b, Twf2, Txn2, Ubap2, Ube2b, Ube2g1, Ubl3, Ubl5, Ugp2, Uqcc1, Uqcrb, Uqcrc1, Uqcrc2, Vbp1, Vdac3,
Vegfb, Vps4a, Wfs1, Xirp1, Xpr1, Ywhag, Zbtb16, Zbtb17, Zfand5, Zfp91, Zmynd11

Down-regulated or lower (239):
Cyp2e1 Mup1 Tmem205 C4bp C3 Ftl1-ps2 Cfd Serpina1c Gpr12 Hp Hba-a2 Mup7 F2 Slc25a47 Agt Mup5 Sgip1 Cyp2d10 Ptms Plk3 Mfge8 Cd1d2 Tmem119 Cfi Pabpc1
Apcs Apoh Pcyt2 Scd1 Alb Cyp3a11 Glul Cideb Pgrmc1 Ttr Serpina1e C8g Lcat Idh1 Fkbp8 Gm10221 Pcbd1 Myh1 Pcbp2 Surf4 Fosb Igkc Hbb-b1 AI314034 Nipsnap2
1600014C10Rik Tdo2 Hamp MARC2 Pah Rps28 Cyp2f2 Cyp2d26 Cyp4a14 Cyb5a Snrpb Sod1 Pzp2 Fmo3 Ang Cyp2a12 Apoa5 Mt1 Gstz1 Gpr50 Apoa2 Thrsp Ugt1a10 Rarres2 Cox8b
Lect2 Gnmt Hgd Rpl37a Rps16-ps2 Cyp3a25 Hsd11b1 Cyp2c50 Rpl41 Akr1c6 Timm17b Or13j1 Tuba1c Ahsg H2-D1 Atp5c1-ps Tmem250 Mup3 Gc H2-K2 Arf5 Ubb Hap1 Slc27a2 Stard10
Ahcy GM19286 Igkv6-23 Inhca Cyp2d12 Apoc4 Cyp2b9 Ugt2b5 Acaa1b Hpx Uox Slc30a3 Vtn Plg Alas2 Apoc1 Tbc1d10a Rdh7 Apoe Ifitm3 Igfbp4 Serpina1b Gpx3 Aldob Hmgcs2
Pck1 Slc10a1 Serpina1a Reep6 Rpl28 Qdpr Htra2 Hgs Crip1 Fads1 Pon1 Cyp2a5 Elovl5 Arhgdib Baat Pigr 0610005C13Rik Sprr1b Ift88 Rps6 Rpl37 Pxmp2 Ppia Adh1 Ambp
Fabp1 H6pd Rps15a Hsd3b7 Upp2 Cyp1a2 Scx Cp Slc38a4 Fga Hpn Itih3 Serpinc1 Tff1 Cdo1 Serpind1 G6pc1 Rgn Cebpa Bsg BC094435 Orm1 Serping1 Gjb2 Wfdc21
Itih2 Slc25a15 Ces3a Fgb Inpp4a Scp2 Akr1b1 LOC100048884 Mup4 Proc Apoa4 Atp5f1e Sult2a2 Cps1 Serpina6 Pcdha12 Eif2s3x Retreg2 Slc2a2 F12 Nherf1 Cyp3a16 Cyp2c67 Igf2bp2 Tnnc1
Cox6a2 Arg1 Alas1 Azgp1 Rplp1 Abcc3 Ica1 Itih4 BC026585 Inmt Hba-a1 Tat Rbp4 Fgg Lgals1 Gstm1 Pemt Morf4l1 H2-Q10 Gm10845 Uqcr11 Errfi1 Cyp2c38 Gjb1 Hbb-b2
Cfl1 Cox7c Eef1a1 Fah Apoa1 Mug3-ps Ceacam1 Igf1 Fbp1 Cyp2c39 Pnrc1 Tmem70 Sult3a1 Kng1
